Gene list: CPC013 VCAP 24H-BRD-K47764688-10.0
Species: Homo sapiens
Database: Enrichr library LINCS L1000 Chem Pert
Set type: genes differentially expressed after treatment with a drug or compound
Resource: https://clue.io/

Up-regulated or higher (34):
- BAIAP2 (BAR/IMD domain containing adaptor protein 2)
- EIF4EBP2 (eukaryotic translation initiation factor 4E binding protein 2)
- BABAM2 (BRISC and BRCA1 A complex member 2)
- SLC25A46 (solute carrier family 25 member 46)
- KYAT3 (kynurenine aminotransferase 3)
- SCP2 (sterol carrier protein 2)
- CALM1 (calmodulin 1)
- PLS1 (plastin 1)
- H4C4 (H4 clustered histone 4)
- ASMT (acetylserotonin O-methyltransferase)
- CCKBR (cholecystokinin B receptor)
- GREM2 (gremlin 2, DAN family BMP antagonist)
- HEMK1 (HemK methyltransferase 1, mitochondrial release factors N(5)-glutamine)
- NUBP2 (NUBP iron-sulfur cluster assembly factor 2, cytosolic)
- CASKIN2 (CASK interacting protein 2)
- IKBKB (inhibitor of nuclear factor kappa B kinase subunit beta)
- BLOC1S1 (biogenesis of lysosomal organelles complex 1 subunit 1)
- ATN1 (atrophin 1)
- GLI2 (GLI family zinc finger 2)
- ADGRB3 (adhesion G protein-coupled receptor B3)
- EIF4E2 (eukaryotic translation initiation factor 4E family member 2)
- HGF (hepatocyte growth factor)
- COPZ2 (coat protein complex I subunit zeta 2)
- BCAT1 (branched chain amino acid transaminase 1)
- CDC14A (cell division cycle 14A)
- MYBL2 (MYB proto-oncogene like 2)
- FANCI (FA complementation group I)
- GYPA (glycophorin A (MNS blood group))
- CRB1 (crumbs cell polarity complex component 1)
- EVA1B (eva-1 homolog B)
- AP3S2 (adaptor related protein complex 3 subunit sigma 2)
- CASP6 (caspase 6)
- ATXN7L1 (ataxin 7 like 1)
- AZI2 (5-azacytidine induced 2)

Down-regulated or lower (50):
ACLY ADARB1 ADK ALOX5AP ANO10 ARHGEF18 ATF1 BCAR3 BNIP3 BTD CALU CASP1 CTTN CUL9 DLEC1 DTX2 FRMPD4 HSPG2 IGFALS IKBKE ITCH KAT8 KCNQ2 KDM4A KLK13
KRT5 KRT6A L1CAM L1TD1 LIN7A NOX4 NPAS2 NPEPL1 NPHS1 NR4A3 PHC1 PKLR PPAN PPP4C RALBP1 REEP4 RPA1 RREB1 TAF4 TAF6 TBC1D1 TEAD3 TM2D3 TRPM3 ZNF492
